Organism: Homo sapiens
Source: Enrichr library Sciplex Drug Perturbation Signatures 2025
Set type: genes differentially expressed after treatment with a drug or compound
Resource: https://jaspar.elixir.no/

Up-regulated or higher (499):
AAK1, ABI1, ABTB3, ACBD6, ACER3, ACTN1, ACTN4, ADAR, ADGRG6, AFF1, AGR2, AHCYL2, AKR1C2, ALDH1A1, ALDH3A1, AMFR, ANAPC5, ANK3, ANKH, ANKRD13D, ANP32A, ANXA1, ANXA2, APAF1, AREG,
ARFIP1, ARHGEF11, ARHGEF3, ARL3, ASCC1, ASXL1, ATG10, ATL3, ATP2C1, BANP, BAZ1A, BAZ2A, BCL7C, BICC1, BIRC6, BLVRB, BRI3BP, BSG, CADM2, CALM1, CALR, CALU, CAMK1D, CAND1, CBX5,
CCM2, CCNK, CCNT1, CCNY, CD109, CDC25C, CDC42BPA, CDC73, CDCA5, CDK13, CDK17, CDK5RAP1, CELSR2, CEMIP, CENPB, CENPE, CENPF, CENPP, CEP104, CEP128, CEP350, CERT1, CFDP1, CFH, CHD3,
CLASP2, CLPTM1, CLU, CMIP, CMTM6, COL5A2, COQ8A, CORO2A, CPNE2, CRIM1, CSNK2A2, CTR9, CUX1, CXXC1, CYP24A1, CYP2S1, DBF4, DCBLD2, DDX3X, DEK, DENND1A, DENND4C, DENND5B, DEPDC5, DIAPH1,
DLG1, DNAJB6, DNAJC1, DNAJC7, DOCK10, DOCK5, DPYSL2, DSCAM, DYNC1H1, DYNC2H1, EEF1B2, EEIG2, EHBP1, EIF2AK1, EIF3A, EIF3I, EIF3M, EIF4G1, EPB41L4A, ERBIN, ETV6, EYA4, FADS2, FAM117B, FAM13A,
FAM193A, FANCA, FBXO42, FBXW7, FGD6, FLNB, FMNL2, FN1, FNBP1, FNBP1L, FNDC3B, FOXM1, FRMD8, FTL, G2E3, GAPDH, GATD1, GCLM, GGNBP2, GIGYF2, GLG1, GMCL1, GNAQ, GNAS, GNL3L,
GNPDA1, GPRIN3, GRSF1, GSK3B, GSTCD, GTF3C1, HIBADH, HMGA1, HNRNPD, HNRNPLL, HNRNPU, HP1BP3, HSP90AA1, HSP90B1, HSPA5, HSPA8, HSPH1, IDE, IFT52, IGF2BP1, IGFBP3, IL17RA, IMMP2L, IMMT, INCENP,
INO80, INTS13, IQCB1, IQCE, IQGAP1, KANSL3, KDELR1, KDM5A, KDM5C, KIF14, KIF16B, KIF18A, KIF23, KIF4A, KMT2E, KNSTRN, KPNA4, KRT10, KRT18, KRT8, KRT81, LCMT1, LCORL, LIN9, LLGL2,
LMAN2, LONP2, LRBA, LRRC58, LSM14A, MACROH2A1, MAGI3, MAGT1, MAP2K1, MAP2K5, MAP3K13, MAP3K4, MAP4K5, MAPK9, MAPKAP1, MARCHF6, MARK2, MCM7, MDN1, MED12, MEIS2, MGME1, MGST3, MIDEAS, MISP,
MKI67, MLEC, MORC4, MPG, MRFAP1, MTHFD1, MTMR12, MUC5AC, MUSK, MYH9, MYL6, NAA15, NBEA, NCAPD2, NCAPG, NCOA6, NCOR2, NDUFB9, NDUFS1, NDUFS5, NDUFV1, NEBL, NECTIN2, NFIB, NFU1,
NHS, NPEPPS, NR1H2, NR2C2, NR3C1, NR6A1, NRDE2, NRF1, NRP1, NSD3, NSMCE2, NUCKS1, NUMB, NUP160, NUP214, OGA, OPA3, P4HA1, PA2G4, PAICS, PALS1, PARN, PBRM1, PBX1, PBX3,
PCBP2, PCNX1, PCSK6, PDCD5, PDCD6IP, PDE3A, PDE4B, PDE4D, PDIA4, PDSS1, PDXDC1, PFKP, PHACTR4, PHAX, PHGDH, PIBF1, PIGF, PKM, PKN2, PKP4, PLCH1, PLEC, PNKD, POLD3, POLK,
POLR2L, POLR3A, PON2, PPDPF, PPHLN1, PPP1R10, PPP1R9A, PPP4R3B, PRAG1, PRC1, PRDX5, PRKCI, PRR11, PRRC2B, PSMD11, PSMD13, PSMD7, PTMS, PUM1, PUS7, PXDN, QKI, RAB11FIP1, RAB3GAP1, RABL6,
RACK1, RAD51B, RALGAPA1, RALGPS2, RAPGEF2, RARS1, RARS2, RASAL2, RBBP6, RBMS2, RDH11, REEP5, RERE, REX1BD, RHOA, RLF, RNF121, RNF215, RNF38, RNFT2, RNPEP, ROCK2, RPL11, RPL18, RPL27A,
RPL37, RPL7A, RPLP0, RPLP1, RPN2, RPS19, RPS21, RPS23, RPS5, RPSA, RRP36, RSF1, RSL24D1, RSRP1, RTN3, RTN4, RYBP, RYK, S100A10, S100A4, S100A6, SAMD1, SDK2, SEC23IP, SEC24B,
SEC31A, SEL1L3, SEPTIN10, SERPINA2, SF3B3, SH3GLB1, SH3PXD2A, SIPA1L1, SLC11A2, SLC12A2, SLC19A2, SLC39A11, SLC41A2, SLC44A1, SLC7A5, SLF1, SLF2, SLIT3, SLMAP, SMC1A, SMC3, SMC5, SNRPA, SNRPD2, SOCS4,
SOCS6, SPAST, SPECC1, SPG7, SPIDR, SPTBN1, ST6GAL2, STAU1, STIM1, STK39, STT3A, SUB1, SWAP70, SYS1, TANGO6, TASOR2, TAX1BP1, TBC1D2B, TBC1D9, TBCD, TCERG1, TCF7L2, TEAD1, TECPR1, TENT4B,
TET3, TFRC, TGFB2, TGOLN2, THADA, THRAP3, TICRR, TIMM50, TJP1, TKT, TLE5, TMEM135, TMEM181, TMEM184C, TMEM214, TMSB10, TMTC3, TNFAIP8, TNFRSF1A, TNRC6A, TNS3, TOP2A, TOR1AIP2, TPD52, TPR,
TRIM14, TRIM56, TRNP1, TSR1, TTC3, TUBA1B, TUBB, TUBD1, TULP3, TYW1B, UACA, UBE2E3, UBE2Z, UBP1, UQCRFS1, USP13, USP25, USP3, USP40, USP48, USP7, UTP18, UTY, VEGFB, VEZT,
VIM, VPS13A, VPS72, VTA1, WDFY3, WDHD1, WDR70, WNK1, WWC1, XPO1, XPOT, YBX1, YEATS2, YWHAG, ZBTB44, ZEB1, ZFP64, ZMYND8, ZNF106, ZNF148, ZNF251, ZNF280D, ZNF367, ZNRF3

Down-regulated or lower (500):
MACF1, MTUS1, CREB3L2, MLPH, NINL, PPM1D, NPAS2, RHPN2, IWS1, PACS1, IQGAP2, UBE2D2, BICD1, MYO15B, ANAPC16, HNRNPC, RBM39, LRP10, C5, ITGA3, THSD4, UBE2K, SLC22A3, GOLGA4, MUC13,
ENAH, RALGAPA2, THRB, PTPRJ, PRKAG1, SMYD3, LRMDA, EZR, ANKRD40, IRS2, CLMN, PMEPA1, LYRM2, ITPA, PTPRM, ITFG1, DIAPH3, TTLL10, LRRFIP2, SQSTM1, RPL28, LGALS3BP, EDN1, TXNRD1, PRKCE,
ABCC4, CA12, MAP1B, NIBAN2, LRPPRC, CCAR1, AGFG1, CACNG8, ATP2B1, CRTC3, ABCC2, MYO5A, ASH1L, MNAT1, RAB1A, EPS8, TSPAN14, GPATCH8, CD55, SND1, TMED3, BAIAP2L1, ATXN2, IPO7, EGLN1,
HKDC1, ATRX, VMP1, UBE2I, SIRT1, PPIB, APPBP2, RAPH1, FCGBP, IGSF11, FRMD3, FGFR1, CNKSR3, E2F3, BOD1L1, ATP5F1C, LDHB, PAXIP1, ENTPD4, NFAT5, SPTLC2, BTBD9, MYO18A, PRELID2, PDE7B,
CAMKMT, TRA2A, CAMKK1, CSGALNACT1, ELL2, ARFGEF3, EREG, WRN, MDM2, YWHAQ, PTDSS1, COL4A5, DGKH, OPHN1, NTN4, FILIP1, PRKCA, ERGIC1, NOL11, ELMO1, NF1, SEC11A, MIA3, NUDCD3, WDR43,
PTTG1IP, ANKRD27, ALDH3A2, PTPN12, PLA2G4A, COX6C, AGAP1, DAG1, SLC25A26, MED13L, MGAT5, CYP4F3, GFPT1, GOLGA3, JMJD1C, MARK3, AVL9, TMEM205, CNTNAP3B, FAM107B, KCMF1, SKP1, MRPS34, CUL3, ABL1,
STAG2, THSD7A, ZER1, ARHGAP26, TTC28, SPPL2A, PRTG, NRCAM, RNF13, TMEM184B, PFN1, RNF34, CPLX2, HIP1, RESF1, PCED1B, MPRIP, SERGEF, GSR, CYB5B, TP53I3, UNK, SLC27A2, IGF2BP2, CLTC,
RAB10, PUM2, CCDC91, GCC2, STAT5B, PAWR, PPFIA1, STK24, PRG2, VCAN, USP9X, APBB2, FOXK2, PSEN1, HADHA, RDH10, GDI2, ADAM10, LTBR, REPS1, ETNK1, HDLBP, ANKRD30A, PTPRG, HACD2,
ATP6AP1, SHANK2, UBE3C, ZBTB20, MSI2, AKR1B1, ATG7, OSBPL10, RPL36A, ARRB1, AGO3, AKR1B10, ZNF609, SRGAP1, CNTN1, ZFHX3, PTK2, TRPM7, CLIP2, RFX7, ADGRE5, HMG20A, TMEM87A, ASAP1, NSF,
ETF1, DOCK1, HECTD1, SRBD1, WWP2, SUMF2, TXN2, TLN2, NR2C1, ZFR, RALGAPB, ADCY9, RBCK1, WDR45B, EVA1C, SFXN1, ACSL3, NEB, LRP12, DIP2B, PDZD8, HGD, PTPN4, UTRN, PHF14,
VPS13C, NR4A1, ACOX1, RBPMS, SHLD1, KAT6A, SLC3A2, FGF13, HERC2, MGLL, TM7SF3, CHEK2, BICDL1, PRICKLE2, TRIM27, GRAMD1A, GART, LONRF2, PLEKHA6, NCOA3, TBL1XR1, ENSA, GEN1, CACNA2D1, CPLANE1,
PTGR1, EPHX1, APP, ZNF644, SCAF11, PDK4, CLSTN1, ITCH, HACD3, RPS11, ITPR2, MECP2, GLIS3, CANX, MTHFD1L, ABHD12, PARK7, MYOF, NEDD9, HNRNPA3, TGIF1, DIAPH2, PCDH9, CCDC14, ATP8B1,
TMTC2, SLC38A9, EXOC6B, SCAMP2, ZNF652, TNRC6B, TFPI, RNF149, ABCC1, GORASP2, CRK, EFR3A, PCMTD1, DHX34, DAD1, GRIN2D, NHP2, MB21D2, ASPH, JUP, ZCCHC7, NRG1, OLA1, SAP30BP, PHKB,
ITGB5, ZBTB1, AP3D1, CPPED1, SUPT16H, KHDC4, CALD1, LMNB2, INVS, TMOD3, DHDDS, WWTR1, SFI1, UGDH, WDFY1, FOSB, KIRREL3, CDK12, TNPO1, RHOT1, DNAAF9, AMOTL1, CYSTM1, SMG6, GRAMD1B,
DAND5, ATXN7L1, ATE1, DAPK1, MON2, PRPF39, FHIT, TMEM245, MAP3K2, UBE4B, FBXL20, CAMK2D, XPNPEP3, PCYOX1, NFATC2IP, ITGB1, CERS6, TAOK1, MRPL13, MBTD1, TANC2, PDE10A, PTBP3, ARL15, TNFRSF10B,
AFF4, MAP3K14, TEX2, FGB, NFIA, SERINC5, GABRB3, TPM4, MBNL1, LURAP1L, BMPR2, CHD9, ZBTB4, MKLN1, CCND1, ZNF518A, KIAA0319L, PDLIM5, ANO6, ZNF146, MCM3AP, CDR2, PCNX2, STAT3, PANK2,
PER2, KMT5B, BMPR1B, TMBIM6, RAB35, MPHOSPH9, STRBP, RANBP17, ELF3, GCNT2, SP3, RAD9A, IGSF1, SCN8A, MRTFA, NFX1, PTPRF, ATP2A2, RIN3, CD46, FAM222B, RAP1GDS1, ARPC2, GTF3C4, PLCB4,
C2CD5, PPARA, PAFAH1B1, PAN3, R3HDM2, IDH1, TBXAS1, NCEH1, RPL12, RBMX, EIF5B, ZFAND6, ARFGEF2, CDC27, RNF19A, CTNNA1, CTSL, CTSB, XRN2, NDUFB7, B4GALT1, MCU, SYT1, USP36, GPHN,
SREBF1, SREBF2, ACACA, CPT1A, GCLC, MALT1, MPZL1, KIF13A, ELOVL6, SRSF4, ABCC3, REV3L, PLAUR, MEGF9, CACNA1D, ZKSCAN1, EXOC6, RNASE3, SYAP1, SLA2, FMN1, LPGAT1, PTPRK, DRC8, FUCA2,
SNX6, DNAH14, GPCPD1, TRIM66, PHACTR2, TBC1D8, GNB5, PLA2R1, CRLF3, RPS8, MAP2K4, WDFY2, L2HGDH, GPX2, UBAP2, WWOX, URI1, KTN1, AMIGO2, ACOD1, RC3H1, MUC5B, PLD5, SON, TRIP4

Gene set: A549 PF-3845 10NM 24H
